Gene set: OS9
Species: Homo sapiens
Database: Harmonizome dataset CM4AI KOLF21J CRISPRi Gene Perturbation Atlas
Description: osteosarcoma amplified 9, endoplasmic reticulum lectin. This gene encodes a protein that is highly expressed in osteosarcomas. This protein binds to the hypoxia-inducible factor 1 (HIF-1), a key regulator of the hypoxic response and angiogenesis, and promotes the degradation of one of its subunits. Alternate transcriptional splice variants, encoding different isoforms, have been characterized. [provided by RefSeq, Jul 2008] (NCBI Entrez Gene Database, 10956)
Set type: gene perturbation
Association: gene-gene perturbation associations by differential expression of gene A following perturbation of gene B
Measurement: gene expression by RNA-seq

Increased expression (295):
HLX, DHDH, TM4SF1, OR2B6, OSGIN1, TM4SF20, CCNB3, DRICH1, SH2D7, VSTM2B, MTTP, KCNJ4, CEP295NL, XCL1, EGFL6, CELF6, OR52A5, LAPTM5, ELF4, ENPP6, STKLD1, AGTR1, VTN, SCGN, GIP,
SLC26A9, PI16, ADGRE3, LRRTM2, HEATR9, TUBB1, ADH1B, OPRL1, OR6A2, CLEC5A, OCSTAMP, PRSS36, ADAT3, S100A9, PNOC, LRRC63, HBM, NAA11, B3GNT3, CAPS, BMP5, PSCA, ARRDC2, LCN15, ADAD2,
TAL2, HCRTR2, SLC39A5, ANKRD34A, SPRR1B, OTUD6A, UBE2U, CA9, HAS1, SFTPB, C9orf152, SLC35G6, GALR3, TEKTL1, STING1, EIF2S3B, DDC, OTOF, MCHR1, AANAT, LOC107986837, GPR34, STMN4, FRG2C, KRT81,
FOXN4, FCMR, RFLNB, H1-6, SMIM41, SPATA31H1, EPCIP, PNMA6F, IRF2-DT, SHLD3, OR52P1, CFAP73, TEX13C, H2AC1, SPACDR, CABCOCO1, PLPP4, PLAAT4, RASD2, OR52E5, MLANA, AMBP, TRIM60, CLDN2, C1orf87,
TMIE, PCDHB11, ARL5C, PRB2, DDX47, CD300E, ZNF98, MS4A6E, NTRK2, C3orf80, TMEM234, MSX1, TAS1R2, MTMR11, UTS2, MS4A13, CCR8, CCR3, KCNT1, MIP, BHLHA9, IL6, ZNF575, PRSS16, ZIC4,
GJA4, SYTL4, ARL13A, PTGDR, KCNV1, PTPN22, MS4A1, ZMYND15, TBPL2, HP, EGR2, ANKRD31, AMN, PRAM1, DMRT2, GRAPL, YWHAE, GRAP2, APOL6, TRIM7, TPPP2, NUTM2A, TECRL, PDZRN4, P2RX3,
DRD4, DRD2, CD248, CYP1A1, KCNF1, TDRD10, SPO11, WFDC1, ERICH6B, C2CD4D, KISS1, AMIGO1, TIPE2, EBF4, IL17REL, ACOX2, CYP26B1, CLIC2, ZNF703, DNAH12, CERS3, WFDC6, TRHR, EVI2A, SMCO3,
MS4A6A, GPT, TPH1, FKBP1C, KRTAP13-4, C10orf105, SV2C, TM4SF19, GOLGA8Q, LDHC, MYL3, NCR2, ITGAL, LVRN, SLC36A3, TMEM132C, ALDH8A1, CD22, RASGRF1, PRG2, NRGN, PSG7, LYZL1, TMPRSS13, DAW1,
LYZ, DLX1, SYNGR4, LRRC31, VWF, FRMPD2, CSDC2, EFCC1, SERPINB4, MEIS1, TRAF3IP3, BOD1L2, ANGPTL5, C5orf46, LAMB4, NLRP3, EFCAB7, IPMK, PRSS22, ZNF404, FSCN3, COL8A2, GLRA1, CAPN3, DNAJC6,
CTIF, DERL1, ANXA2, RNF2, OSGIN2, PHC3, TATDN2, AGBL1, PLD6, DUSP10, POMC, SCRG1, RLIM, H2BC11, DPP6, CSRNP2, H2BC17, PHF1, COL16A1, TRAPPC8, MYCL, DEMA1, CAPZB, CLCN6, RDH13,
E2F4, NR2C2, ZNF107, GPATCH2L, ZKSCAN3, SPAST, FBXW7, ECRG4, ZNF90, POLR2M, UTP4, DGKD, STIM2, PUM3, NPAS3, KNTC1, CYBC1, STK24, ANKRD35, PICK1, LRCH4, CANX, UST, USP36, LGALS7B,
PCSK4, ZDHHC11, RNF19A, BANP, RNF149, NHSL3, FAM219A, CAPN11, MGAM, BORCS5, H1-1, TAMALIN, SYT14, RHPN1, STPG4, RPGRIP1, CPEB2, MED13L, SEC24A, NR1H2

Decreased expression (118):
- HPS6 (HPS6 biogenesis of lysosomal organelles complex 2 subunit 3)
- NTHL1 (nth like DNA glycosylase 1)
- TP53TG5 (TP53 target 5)
- PACSIN1 (protein kinase C and casein kinase substrate in neurons 1)
- DNAH2 (dynein axonemal heavy chain 2)
- TMEM187 (transmembrane protein 187)
- CFAP77 (cilia and flagella associated protein 77)
- LRRC4B (leucine rich repeat containing 4B)
- PLP2 (proteolipid protein 2)
- CORO1A (coronin 1A)
- ARRDC4 (arrestin domain containing 4)
- WNK4 (WNK lysine deficient protein kinase 4)
- GPRASP1 (G protein-coupled receptor associated sorting protein 1)
- PIK3C2G (phosphatidylinositol-4-phosphate 3-kinase catalytic subunit type 2 gamma)
- TGM2 (transglutaminase 2)
- TRAM1L1 (translocation associated membrane protein 1 like 1)
- ARHGDIG (Rho GDP dissociation inhibitor gamma)
- TRPM1 (transient receptor potential cation channel subfamily M member 1)
- RNASEL (ribonuclease L)
- PLA2G10 (phospholipase A2 group X)
- TRIM72 (tripartite motif containing 72)
- ZNF230 (zinc finger protein 230)
- GSTM2 (glutathione S-transferase mu 2)
- NCCRP1 (NCCRP1, F-box associated domain containing)
- SERPINE1 (serpin family E member 1)
- LOC105378220
- NWD2 (NACHT and WD repeat domain containing 2)
- NR4A2 (nuclear receptor subfamily 4 group A member 2)
- GFRA4 (GDNF family receptor alpha 4)
- EMILIN3 (elastin microfibril interfacer 3)
- PROC (protein C, inactivator of coagulation factors Va and VIIIa)
- CDHR5 (cadherin related family member 5)
- PCDH19 (protocadherin 19)
- AQP5 (aquaporin 5)
- SLC2A2 (solute carrier family 2 member 2)
- CLDN14 (claudin 14)
- PCP4L1 (Purkinje cell protein 4 like 1)
- TMPRSS7 (transmembrane serine protease 7)
- FLACC1 (flagellum associated containing coiled-coil domains 1)
- MAP1A (microtubule associated protein 1A)
- MINDY4B (MINDY family member 4B)
- EXOC3L1 (exocyst complex component 3 like 1)
- MAP3K4-AS1 (MAP3K4 antisense RNA 1)
- ADRA2A (adrenoceptor alpha 2A)
- LIF (LIF interleukin 6 family cytokine)
- XBP1 (X-box binding protein 1)
- FAM43A (family with sequence similarity 43 member A)
- MARK2 (microtubule affinity regulating kinase 2)
- SLC9C1 (solute carrier family 9 member C1)
- PLCL1 (phospholipase C like 1 (inactive))
- ASMTL (acetylserotonin O-methyltransferase like)
- LPP (LIM domain containing preferred translocation partner in lipoma)
- SKAP1 (src kinase associated phosphoprotein 1)
- NEK11 (NIMA related kinase 11)
- IL13RA1 (interleukin 13 receptor subunit alpha 1)
- CCDC57 (coiled-coil domain containing 57)
- DPYSL5 (dihydropyrimidinase like 5)
- PHF12 (PHD finger protein 12)
- TMEM14C (transmembrane protein 14C)
- PCYOX1L (prenylcysteine oxidase 1 like)
- ZNF354C (zinc finger protein 354C)
- KLRG2 (killer cell lectin like receptor G2)
- PAGR1 (PAXIP1 associated glutamate rich protein 1)
- MECR (mitochondrial trans-2-enoyl-CoA reductase)
- VDAC2 (voltage dependent anion channel 2)
- ZNF862 (zinc finger protein 862)
- ACTRT3 (actin related protein T3)
- CACNA1E (calcium voltage-gated channel subunit alpha1 E)
- TNNC1 (troponin C1, slow skeletal and cardiac type)
- LRRC8E (leucine rich repeat containing 8 VRAC subunit E)
- RSPH1 (radial spoke head component 1)
- LEFTY1 (left-right determination factor 1)
- RNPC3 (RNA binding region (RNP1, RRM) containing 3)
- MRM1 (mitochondrial rRNA methyltransferase 1)
- NME4 (NME/NM23 nucleoside diphosphate kinase 4)
- VDAC1 (voltage dependent anion channel 1)
- TXLNG (taxilin gamma)
- PPP4C (protein phosphatase 4 catalytic subunit)
- ST6GALNAC6 (ST6 N-acetylgalactosaminide alpha-2,6-sialyltransferase 6)
- APBB1 (amyloid beta precursor protein binding family B member 1)
- CRABP2 (cellular retinoic acid binding protein 2)
- TSPAN10 (tetraspanin 10)
- HEBP2 (heme binding protein 2)
- NUDT9 (nudix hydrolase 9)
- PTGR3 (prostaglandin reductase 3)
- WDSUB1 (WD repeat, sterile alpha motif and U-box domain containing 1)
- G6PC3 (glucose-6-phosphatase catalytic subunit 3)
- AURKAIP1 (aurora kinase A interacting protein 1)
- UBE2Q2 (ubiquitin conjugating enzyme E2 Q2)
- ACAP3 (ArfGAP with coiled-coil, ankyrin repeat and PH domains 3)
- RFC5 (replication factor C subunit 5)
- PAH (phenylalanine hydroxylase)
- KDELR3 (KDEL endoplasmic reticulum protein retention receptor 3)
- DUSP14 (dual specificity phosphatase 14)
- FAS (Fas cell surface death receptor)
- RAD51AP1 (RAD51 associated protein 1)
- DYNLT1 (dynein light chain Tctex-type 1)
- HNRNPL (heterogeneous nuclear ribonucleoprotein L)
- GNB1L (G protein subunit beta 1 like)
- PSME2 (proteasome activator subunit 2)
- SNRNP40 (small nuclear ribonucleoprotein U5 subunit 40)
- ARFGAP2 (ARF GTPase activating protein 2)
- AP2S1 (adaptor related protein complex 2 subunit sigma 1)
- ARID5A (AT-rich interaction domain 5A)
- PRPF40B (pre-mRNA processing factor 40B)
- PMPCA (peptidase, mitochondrial processing subunit alpha)
- CHCHD6 (coiled-coil-helix-coiled-coil-helix domain containing 6)
- UQCR11 (ubiquinol-cytochrome c reductase, complex III subunit XI)
- KLHL3 (kelch like family member 3)
- UCK1 (uridine-cytidine kinase 1)
- PDSS2 (decaprenyl diphosphate synthase subunit 2)
- CELSR1 (cadherin EGF LAG seven-pass G-type receptor 1)
- KLHL14 (kelch like family member 14)
- ING2 (inhibitor of growth family member 2)
- UBQLN1 (ubiquilin 1)
- GIPC2 (GIPC PDZ domain containing family member 2)
- LYN (LYN proto-oncogene, Src family tyrosine kinase)
- GPCPD1 (glycerophosphocholine phosphodiesterase 1)
